Organism: Homo sapiens
Source: Enrichr library LINCS L1000 Chem Pert
Set type: genes differentially expressed after treatment with a drug or compound
Resource: https://clue.io/

Up-regulated or higher (191):
AASS, ABCA5, ABCA6, ABLIM1, ACKR4, ADAMTS7, AGA, ALDH3A2, ALDH7A1, AMDHD2, ANKRD10, ANKRD17, ANP32A, ANXA2, ANXA4, AP1G2, APOC1, APOL2, ARHGAP28, ARHGEF3, ARID5B, ATAD3A, ATP10D, ATP11A, ATP6V0E1,
ATPAF2, B9D2, BAG4, BAP1, BCKDK, BIN1, BMP15, BOP1, BRCC3, BTD, BTN2A2, C11orf71, C6orf62, CA14, CACNA1G, CALU, CAMK1D, CAPN10, CASP6, CCDC59, CCDC6, CCL25, CCND2, CD44, CD47,
CDADC1, CENPF, CEP104, CGGBP1, CHD1L, CHD8, CHRD, CKB, CLDN7, COL14A1, CREB1, CSTF2T, CTBP1, CTTN, CYLD, CYP4A11, CYP4B1, CYSLTR2, DCTD, DDX28, DHRS7, DKFZP434A062, DSN1, DUSP3, DYRK1B,
ECH1, EDA, EDEM3, EEF1E1, EGF, EHD2, EI24, EIF4E, ELAVL1, EN2, EPB41L2, ERAP1, FCGR2A, FGF5, FGF6, FNDC3A, FRY, FTSJ1, FZD3, G3BP1, GABRB3, GADD45A, GAPVD1, GCAT, GJA9,
GLIPR1, GNAS, GOLGA2, GP2, GPC1, GPR107, GRIN2A, GUCY1B1, GUCY1B2, GUF1, GULP1, GZMA, H2AC11, HCCS, HCG4B, HFE, HLF, HNF4G, HNRNPA3, HOMER2, HS2ST1, HSPB1, HTATSF1, ITGB5, ITGBL1,
KAT8, KDELR2, KIAA0753, KIF2C, KLHL21, KRT16, KSR1, LAP3, LILRA6, LSM14B, MAMLD1, MAP1A, MFF, MPC2, MVB12B, MYRF, NABP1, NR0B1, NR1H2, NR1I2, NRL, NUP210, ODAD2, OXLD1, P4HTM,
PANK3, PAWR, PCK2, PKDREJ, PNP, POLR1C, PPP1CC, PPP2R3A, PRCP, PRKAG2, PROS1, PTMA, PWP1, PYGL, RAD50, REG1CP, SEC13, SH3BP5, SLC35A1, SORBS3, SOWAHC, SYK, TAF1A, TBC1D31, TBL3,
TCF3, TERF2, TLCD3A, TNFRSF25, TOR1AIP1, TP53I11, TRIM13, TSC22D3, TSPOAP1, TWF2, UBQLN2, UGCG, UTP14A, VAPB, VAT1, ZNF768

Down-regulated or lower (239):
ERAL1, CBLB, GFRA3, DNAJB1, NGRN, EDNRA, CPNE6, CTNNA1, NRIP3, PRAMEF11, SLC3A2, RPL18, ABHD5, CENPC, CPA4, CNOT4, EPS8L2, BHLHE40, CACNA1I, TRIM2, ABCF3, RFX5, DSP, ACTL7A, HMGN5,
FUBP1, BLNK, SHLD2, AKAP13, CDC14A, ANKRD46, FKBP14, ADH5, OSER1, C2orf68, FAM135A, CDKN2AIP, MAP2K7, SNCA, GPD2, CRK, CSNK2A2, CASKIN2, JMJD7, ALDOA, EHBP1, DPH5, SMNDC1, AJAP1, GOSR1,
ADRA1A, ZPBP, FBXO11, ACAA2, ABCF2, ZYX, PMM2, CCN1, FOXO4, CLTCL1, GFPT1, LINC01565, EED, FHL1, QTMAN, IQGAP2, GABRR2, DBI, CSF2RA, HLF, ELAVL4, CWH43, HSPH1, BCL6, COL10A1,
PAK6, CRYBB1, UBE3B, CLN3, CUL4B, ACTR5, RITA1, MELK, PLXNA1, FLAD1, ZNF79, HFE, IDUA, HESX1, IL17RC, CD86, AKAP7, IL16, ADAM3A, NAV2, CAPRIN1, EHD2, AOAH, ARHGAP25, MAPKBP1,
PKLR, ELP5, CALR, IQGAP1, CPOX, EZR, KNOP1, GDPD5, OGT, PPP1R13B, CLIC1, GPR85, EHF, C1RL, GABRP, ZNF783, MAPKAPK5-AS1, MACF1, CDT1, B3GNT3, CASP7, DEK, PTK2, PCM1, IGHM,
APPBP2, CYP2W1, SRC, HEPH, ZSCAN16, CACFD1, PRR16, ADAMTS2, HDLBP, CCT3, HMMR, DPF2, DDX4, SPAG7, NKAPD1, DNPH1, ZNHIT2, GALNT10, CHST5, BZW1, TSPAN4, KPLCE, EPAS1, EP300, DCPH1,
RPL39L, FBXL6, SUGCT, EML3, RRP8, IQSEC3, GRM1, COL5A1, SIKE1, C19orf53, CAPZA1, ZNHIT3, STXBP2, KCNJ12, COL9A3, AGO1, NUP42, CR2, RETREG2, HSD17B12, DOT1L, AGGF1, ATP6V1D, KDR, SGF29,
ZNF586, DCK, CORIN, LAMA3, DICER1, GNPAT, GRID2, DFFB, CDC16, BACE2, ALDH9A1, ZSCAN12, ZSWIM1, NPBWR2, AGER, CHD3, H2BC8, CANT1, PDLIM1, DBR1, GRM8, BMP1, FN1, EID1, CAPNS1,
BLOC1S1, INAVA, VCAN, RBM15B, IGFBP6, ELK4, CSGALNACT2, LINC00574, PMAIP1, PUF60, C11orf58, AHCYL2, GLDC, TLR4, ATF6, GNG5, COL16A1, MTF2, CLEC1B, SYNRG, CKLF, FAM174B, C6orf120, DKC1, DBP,
COPB2, PLPP1, CCL18, CRY2, STAT5B, UTP25, MRPL12, COL4A1, ZNHIT6, GPATCH1, HLTF, CRTC3, CRISP3, CHST3

Gene set: CPC002 HCC515 24H-BRD-K80348542-10.0
